Set: A549 ALISERTIB 10NM 72H
Species: Homo sapiens
Database: Enrichr library Sciplex Drug Perturbation Signatures 2025
Set type: genes differentially expressed after treatment with a drug or compound
Resource: https://jaspar.elixir.no/

Up-regulated or higher (500):
FDXR, PLEKHH2, LMCD1, RALGAPA2, FMNL3, TMF1, SRP54, FGA, MARK2, BCAS1, EXOC6B, ZNF609, TSG101, PPM1H, COL18A1, RASEF, USP36, GLS2, ABCC1, TANC2, KIFC3, FBXL20, KCNH8, HM13, CYB5R3,
ITFG1, MICU1, AMIGO2, MCFD2, MUC5B, POLH, SEL1L3, MTDH, GOLGA4, NOVA1, AEBP2, ATXN10, MDM2, DSTN, PRKX, CUL5, TMEM131, AMBRA1, SEC31A, ATG10, ABHD3, ITPR2, LYPLA1, COPA, NDRG3,
RBM47, EPB41, SPATS2, ALDH3A1, SLC35F5, SNAP25, IRF3, SVIL, FOSL2, ITGAV, IFT81, WWC1, PCSK5, TGIF1, CPNE8, NECTIN2, HOOK3, LTBP1, RDH10, ETF1, TMEM156, CDPF1, HMGCS1, PITRM1, EHD1,
DIP2C, AREG, GOLM2, CTSD, TSC22D1, MRTFA, RNF115, AGFG1, RILPL1, AVL9, IRF2BP2, ALCAM, CHD9, SULF2, LSG1, PPP6R2, SYNE1, TMEM117, DSCAM, PLCD3, IREB2, AKR1A1, MAML3, C5, HEATR5A,
GCNT3, PLD5, ALPK2, SIL1, RHBDF2, PPP2CB, SUSD1, CABLES1, PAIP2, TFB2M, PLEKHA5, NR4A1, THSD4, SMIM14, AGAP1, RPS27L, PROCR, SERPINE2, SOX4, ZFHX3, TM4SF4, ABTB3, IMMP2L, LASP1, TNFRSF10B,
PDGFD, MUC5AC, IL6ST, LRRC28, VTN, PRICKLE2, NUMB, NCEH1, GALNT1, SDK2, IDS, TASOR2, CCDC146, NRP1, LRP10, YAP1, PRAG1, SND1, PPM1D, TRIM27, ARMC9, HECW1, GGA2, NFE2L2, SMYD3,
NBEA, ACER2, RNF213, TNS3, CCND3, HSD17B14, PRSS23, WDR26, FANCL, CPEB4, SEPTIN9, ARHGAP29, SRGAP1, SDCCAG8, TNFSF15, ZNRF3, BCL2L1, AFF4, NTRK3, KIAA0930, MXD4, LIMK1, FN1, RIOK3, TCP11L1,
MAML2, IL18, CYP4F3, TPM4, MAGI2, KYNU, KLHL5, GRID1, DUSP5, NAMPT, EVA1C, NFX1, DLG5, MKNK2, CTSL, SMG6, EIF4G3, CAMK1D, ATP2A2, MCTP1, FAM107B, PIKFYVE, TENM3, BCAS3, GRAMD1A,
PTP4A2, YIPF4, MAST4, DDX17, ARFGEF2, APBB2, BAIAP2L1, RIN2, ACSL3, EBF1, NRCAM, SH3PXD2B, EDARADD, SERPINE1, CYFIP2, TTC17, YWHAQ, MED13, SYT1, FAM171A1, CADM1, TEX10, TAX1BP1, PKP4, DOCK4,
NF1, COP1, FARP2, ZNF331, GABARAPL1, AKAP13, HDAC8, GPCPD1, CEACAM1, BICC1, RHOQ, PAPPA, PCDH9, GCNT2, FCHSD2, JUP, FRMD5, PFKFB3, CREB3L2, XPR1, PRKAG2, YWHAZ, STAT1, PHYKPL, OSBPL1A,
RAB10, IGF1R, PCMTD1, PHPT1, TBCEL, PKD1L2, TUBB6, EYA4, ANXA11, CCNG1, WDFY3, MAP1B, RASSF3, MARK3, MLXIP, GALNT10, TM7SF3, WSB1, MAP3K8, ACLY, RNF130, SP100, LITAF, LTBR, SLC25A16,
ATE1, GCC2, ZMAT4, TXNRD1, BRWD3, UBE2H, PDE10A, DPYD, ITGB5, RPS19, NINL, GABRB3, ASCC3, HSPG2, FOSL1, DOCK5, ERRFI1, ABCC4, PLPP3, ANKRD28, MYO1B, ARHGEF28, CYP20A1, UTRN, ZSWIM6,
RHPN2, MPRIP, CLTCL1, MAPK6, PER2, C1S, CYTH2, PTPRM, SIPA1L1, MAP3K13, RSPO3, CLDN2, ZMIZ1, TLE1, SEPTIN6, PDK4, PLEKHG2, CSNK1A1, TIGAR, ANKRD33B, EIF3E, CATSPERE, SYAP1, UCK2, UBE4B,
UBE2B, RAB1A, DOP1A, TANGO2, USP49, USP34, DENND11, PTPN4, KDM4B, BAZ1A, CCDC68, ARID1B, TACC2, MON2, ZZEF1, ASAP1, YBX3, HMBOX1, ST8SIA4, PTP4A1, MEGF8, MYOF, DCBLD1, ITGB1, VPS13D,
MGST3, RBBP7, PLS3, FHIT, SPECC1, CNKSR3, TC2N, MYO5A, PPM1B, ACOT9, CPLX2, EEF2, EGR1, FNBP1, PALLD, DCAF1, SERINC3, PPP4R3A, TNFAIP8, MFSD6, BAX, ZNF33A, NEDD9, KDM7A, SHC1,
TM4SF20, PON3, ANKRD13C, RFX7, SRSF11, RNF19A, MTM1, GALNT18, NR4A2, SHANK2, TRAM1, PCNX2, SPATA7, MTOR, SLC17A5, CHKA, MBD5, PIP5K1A, PATJ, TGFB2, NR4A3, HIVEP1, DDB2, PLXNB2, CPLANE1,
HNF1A, TTC28, ERC2, NTN4, ARHGEF3, SLC7A11, PRKCE, MEF2D, LRMDA, RNF121, ZBTB20, ARSD, SLC7A5, ARIH1, TSPAN14, NCOR2, PTBP3, NR3C1, STAT3, NBEAL1, CA12, LOC102724023, PSD3, DNAH5, PLCB4,
ARL5B, PIGL, DST, GRIN2B, HERC4, YAF2, IRS2, MARCKS, FRS2, CALU, SHROOM3, TNS4, ACBD6, RARRES1, TIPARP, B4GALT1, BEND7, NT5C2, VDAC2, SMOC1, CXXC1, FBXO22, IKBIP, MAP2K4, AXL,
REV3L, TMEM165, SLC11A2, PDXK, SFTPA2, PLCB1, ZMAT3, ACTN1, DKK1, ZFAND3, MGLL, LGALS3BP, TP53I3, ITGA3, ANK3, CEP250, PIEZO2, ANXA13, LIPH, CEP112, WNK1, PTGR1, CACNA1D, AAK1, IGFBP4,
VAMP2, PTPRF, ARL4C, LHFPL2, EXT1, JAK1, ZNRF1, RGS20, LDLRAD4, RIPK2, TMC7, PPP3CA, COL4A5, EHBP1, ANKRD27, PGRMC2, CSTPP1, CTTNBP2NL, SIPA1L3, PCCA, ANXA2, MAVS, SAMD8, CYRIB, MSI2

Down-regulated or lower (500):
FGB, COBL, DBF4B, SETD5, BLTP3B, PPP6R3, YWHAE, TFDP2, SGMS1, CAPNS1, ANKRD17, TRIM9, CUX1, CERS6, SMC3, RPL8, TUBA1B, NOP56, CELF1, MASTL, NCKAP1, MGST1, SFPQ, COMMD10, DNAJC5,
RBFOX3, NFIB, FXYD5, KNTC1, CLPX, CD81, DARS1, MYO19, EIF5AL1, CDYL, ELMO1, UBR3, GANAB, MKLN1, LARP1, KIF11, UNC13A, NCOR1, S100A6, QSER1, DIAPH3, P4HB, DLGAP5, FANCC, KIF5B,
ASPH, EXOSC5, HSPA5, MTCL2, SRSF4, CCDC138, ASH1L, NQO1, AGR2, HNRNPA2B1, ATP1B1, RAD23A, KPNA6, ASPM, NUP160, HNRNPU, TBC1D4, CCDC57, ATAD5, SLX4IP, MAP3K20, PON2, TAF2, BTN3A3, ARFGEF1,
SHTN1, SLC12A2, TBL1X, AATF, RCOR1, RREB1, SOCS6, TRMT61B, AGPAT5, LSM14A, EIF3I, DNM2, QRICH1, SLC35F3, ALDH1A1, CAND1, LAMC1, TMED3, HOMER2, CYP24A1, SEC11A, ZNF507, CDK5RAP2, LPP, TRIM28,
TFCP2, MYO1E, ANAPC5, HECTD1, EML4, TPX2, SMARCA1, NBAS, GAPDH, RPLP0, MIS18BP1, AOPEP, KIF13A, MAGI3, UBL4A, SEC24B, CHD8, PRRC2C, RBL1, NUDC, MACROH2A1, AHCYL2, ZNF638, NUP54, SMAD3,
R3HDM1, PLEKHA6, RNGTT, FADS2, TUFM, CREB1, BMPR1B, BRI3BP, VMP1, ELP5, H2AZ2, TADA2A, MLLT3, PTMS, TMTC2, ZRANB3, RPS8, PPARG, SLC25A2, CYBRD1, GPD2, RBM15, UBA2, KRT8, GATAD2B,
COX5A, RPL35, CACNA2D1, MKI67, PDE8A, RPS5, DNASE2, RPH3AL, KRT18, ABCC3, NAA50, STAM2, SERPINA2, JPT1, GAN, ADNP, ATAD2, PARD3, SLC7A1, LARP4B, POLK, RNASE12, TAF1, ST3GAL2, PDS5A,
SLC25A13, FNBP4, LUC7L, SPTBN1, KNL1, RSF1, EIF2AK3, CCNI, MED13L, GALNT15, IMMT, CENPP, CALR, PTMA, ABCC2, BRCA1, NCOA3, ANP32B, ARHGAP11B, CHST11, TCF7L2, CSNK2A2, BSG, SCN8A, CACNB2,
HACD3, DOCK10, NCAPG2, RPS14, TBCA, TUBD1, WDR12, TESC, USP32, KCMF1, BPTF, ARL6IP1, HSPA4, ARID1A, XIAP, PRPF8, RPL7, HUWE1, FLNA, RBM39, TEAD4, LLGL2, ANAPC11, PKN2, DCAF7,
TJP1, CUL1, RAD51B, SNRPB, HELZ, NRIP1, AKR1B10, URI1, HSP90AA1, GDI2, MCU, AP3B1, LGR4, RERE, KRT81, ZNF169, DENND5B, PDLIM5, FANCI, ENO1, HNRNPL, HELLS, SUZ12, FAM168A, LAPTM4B,
SLC3A2, ANKRD30A, CTNNA1, NUCB1, KIF3A, CSE1L, RAPH1, PHLPP2, DPP8, UBB, ELF2, BMP6, AKR1C3, OSBPL10, GRB2, TBL1XR1, DENND1A, PRR11, XXYLT1, OGDH, FAM120A, PDIA6, GULP1, WDR62, FNDC3B,
MPP3, KRT7, BRWD1, RPLP1, XPO1, IPO7, CALM2, PCDHB16, ANKFY1, NSD2, COMMD1, UGDH, VKORC1L1, PLPP1, PPP1CB, NEO1, ZNF618, FGD4, KIF4A, COG7, ZP3, PPM1G, CANX, ZZZ3, UBN2,
LOC112694756, PNPT1, RPS29, KIF14, PUM1, CDC25C, RPS21, BRIP1, NPAS2, SH3RF2, PFN1, DEPDC1B, CTCF, NR6A1, USP33, NOSTRIN, RBFOX2, LRP5, ASXL1, ELOVL6, PRC1, RPS12, CEMIP, ATXN2, LRRK2,
TOP2A, REPS1, VPS72, LRRFIP1, CTBP2, UBE2K, GPC6, EEF1D, KIAA1958, LRIF1, CEP350, MEGF9, PIAS1, PKM, ARHGAP26, AKR1B1, CLIP1, HAUS6, TUBB, RALY, MRPS34, WWC2, POLA1, SHCBP1, PRKCA,
MSL2, MYO9B, DHDDS, HERC1, WAC, MPG, MACROD2, S100A4, MUSK, GART, KDM6A, PLA2G4A, CLPTM1, PPP1R9A, FANCA, CBX5, RAPGEF1, YWHAB, METTL15, STAU2, SLC1A5, ZNF652, MCM4, ATP2B1, CDC27,
FBXO42, MAP3K21, GINS1, ALG8, TOPBP1, EAPP, ZSCAN5A, IGSF11, SPTAN1, POC1B, RRM1, AGO2, POLR1A, YME1L1, WWP2, NAA15, DIAPH2, EMP2, WDR20, SOS1, STX8, UBAP2, NHSL1, SH3KBP1, GPS1,
RPS7, DSTYK, DNA2, GNPDA1, FBXO17, CNTNAP3B, ITGA6, FTL, GPHN, SCAI, NOP58, GPX2, SIN3A, FOXP1, SMURF1, CPEB3, XRCC4, AKR1C1, FBL, MGAT5, STK24, TMED10, HIPK2, MTUS1, POLR2L,
GCLM, KANSL1, GMDS, CKAP5, RABGAP1L, FYCO1, CENPF, BLTP2, VCP, CDKL5, PAICS, HDAC2, RPL29, SCD, ECT2, HNRNPUL1, MYADM, HSPD1, CRK, KDELR1, WWTR1, CCT4, GRAMD1B, KIF18B, UBE2D2,
RSL1D1, SLC38A2, LAMA5, TMSB10, NUP107, TKT, SUCLG2, GPRC5A, SNX4, DMXL2, GTF3C2, UBE2R2, MCM8, GLG1, MAP4K4, TPI1, PPIG, RPL23A, KPNB1, PA2G4, ABL2, UPF2, POGZ, NUSAP1, LPGAT1,
COX8A, TRAF3, FOXO3, SF3B2, CDS2, ANLN, PPP1R12A, ACTN4, SAE1, PDE4D, UBE2G1, ROCK2, PTGES3, SMC4, CEACAM6, GPRIN3, TRIM37, PHGDH, DAPK1, TMPO, DHFR, POLG2, FLNB, RBM19, MYL6
